# CA-70-EK39_0.01uM

Organism: Homo sapiens
Source: Harmonizome dataset NIBR DRUG-seq U2OS MoA Box Gene Expression Profiles
Set type: drug perturbation
Association: gene-drug perturbation associations by differential expression of gene following drug perturbation
Measurement: gene expression by RNA-seq

Dose=0.01uM, 4-(4-(5,5-Dimethyl-4,5-dihydrothiazol-2-yl)piperazin-1-yl)-6-(2,2,2-trifluoroethyl)thieno[2,3-d]pyrimidine, Inhibitor of MEN1 (Menin);MEN1 inhibitor targeting MEN1 (Novartis, 72201086)

Increased expression (1):
- TMEM258 (transmembrane protein 258)

Decreased expression (1):
- DAND5 (DAN domain BMP antagonist family member 5)

Link: https://pubchem.ncbi.nlm.nih.gov/compound/72201086
